Organism: Homo sapiens
Source: Enrichr library LINCS L1000 Chem Pert
Set type: genes differentially expressed after treatment with a drug or compound
Resource: https://clue.io/

Up-regulated or higher (35):
AHCYL2, FOXM1, NPTN, IGHM, KDM4C, RAD50, MELK, GAR1, ADA, NOC2L, CTF1, BMAL1, APBA1, RPAP1, KCND3, HLTF, NALF2, LOC100170939, RNF34, ASGR2, CYP1A2, KCNK5, BNC2, TADA3, CCDC33,
INVS, CDK10, METTL4, L1CAM, HLF, DPP3, KLF3-AS1, COLGALT2, ECD, IL17RC

Down-regulated or lower (35):
- ABCA5 (ATP binding cassette subfamily A member 5)
- ACO2 (aconitase 2)
- ACOX2 (acyl-CoA oxidase 2)
- ACOX3 (acyl-CoA oxidase 3, pristanoyl)
- ACSBG1 (acyl-CoA synthetase bubblegum family member 1)
- ADCY2 (adenylate cyclase 2)
- AP3D1 (adaptor related protein complex 3 subunit delta 1)
- APRT (adenine phosphoribosyltransferase)
- ARFRP1 (ARF related protein 1)
- BZW1 (basic leucine zipper and W2 domains 1)
- C6orf62 (chromosome 6 open reading frame 62)
- CATSPERG (catsper channel auxiliary subunit gamma)
- CBFA2T2 (CBFA2/RUNX1 partner transcriptional co-repressor 2)
- CCNC (cyclin C)
- CHML (CHM like Rab escort protein)
- CINP (cyclin dependent kinase 2 interacting protein)
- COIL (coilin)
- CPOX (coproporphyrinogen oxidase)
- DOCK6 (dedicator of cytokinesis 6)
- DTNA (dystrobrevin alpha)
- EPS8L2 (EPS8 signaling adaptor L2)
- F7 (coagulation factor VII)
- HSPG2 (heparan sulfate proteoglycan 2)
- IDH3G (isocitrate dehydrogenase (NAD(+)) 3 non-catalytic subunit gamma)
- ITGB5 (integrin subunit beta 5)
- PAIP1 (poly(A) binding protein interacting protein 1)
- PIK3C3 (phosphatidylinositol 3-kinase catalytic subunit type 3)
- POU3F2 (POU class 3 homeobox 2)
- RENBP (renin binding protein)
- SH3BP5 (SH3 domain binding protein 5)
- SLC35F2 (solute carrier family 35 member F2)
- SLC66A2 (solute carrier family 66 member 2)
- ST6GAL1 (ST6 beta-galactoside alpha-2,6-sialyltransferase 1)
- TBC1D1 (TBC1 domain family member 1)
- TXNRD1 (thioredoxin reductase 1)

Set: CPC007 HA1E 24H-4-fluoro-n-pyridin-3-yl-benzamide-10.0
